Organism: Homo sapiens
Source: BioGRID ORCS
Library: Avana (CRISPRn, knockout, Cas9)
Format: Pool, negative selection
Genes scored: 17670
Analysis: CERES
Hit criterion: Score.2 (FDR) < 0.05
Study: Meyers RM (2017), PMID 29083409

Hits (2146):
RAN, MYC, PSMB3, GINS2, TXNL4A, DTYMK, RPL23, CDC123, RPL12, NCBP2, MASTL, AIRIM, BUB3, SARS1, POLR2L, PSMA1, SNRPD1, ESPL1, RRM2, SNRPB, EIF2S1, RPL37, PRPF19, MMS22L, LUC7L3,
YRDC, SMU1, SNRNP200, RPS20, TARS1, TBC1D3C, NCAPG, WEE1, PSMA3, POLR1C, CHAF1B, SS18L2, YARS1, NIP7, FARSB, PAFAH1B1, PSMB6, POLR3A, WDR82, KIF11, UTP4, POLR3H, PSMA6, RACK1, EEF2,
PSMD14, DONSON, PUF60, VCP, RBM22, PHF5A, TSR1, ETF1, UTP15, POP5, RNGTT, SBDS, PSMD7, SF3A1, ANAPC11, NEDD8, AARS1, DBR1, LSM2, MAK16, DHX37, TRMT112, RUVBL1, SMC2, DPAGT1,
DYNLRB1, NARS1, KPNB1, CCT3, PLK1, SNRPF, GEMIN5, TRNT1, VPS25, DDB1, RPP21, POLE2, CDK7, TAMM41, CDC23, OSGEP, TUBB, POLR1A, SNAPC5, NUP43, COPB2, SF3B4, LTO1, DDX55, RPL10A,
FAU, CIAO1, NUDT21, PDRG1, GUK1, ATP6V0C, PMPCA, MTBP, CDC27, PELP1, SOD1, ECT2, CDC45, SNAPC1, ISCU, DNAJC9, PSMD4, KARS1, LYRM4, UBTF, AFG2B, COPB1, CTCF, CDK1, SRSF2,
NEDD1, SF3B5, POLR2B, SF1, AURKB, TOP2A, CARS1, RPL4, PRPF8, DTL, INTS11, TBC1D3H, POLD3, CDC5L, SMC4, RPS11, EIF3E, WDR77, PSMA5, PCNA, ATP6V1A, ARL2, RCC1, RAE1, PFDN2,
PSMA2, CCT4, TFRC, XPO1, NUF2, POLR2D, DNM2, PPWD1, NOP58, PSMA4, RPL18, CDCA8, RAD21, RPS29, XAB2, SF3B3, HNRNPK, ZMAT2, CHMP6, GINS1, TIMELESS, CDC20, DDX56, GPN1, CDAN1,
PSMD1, LRR1, RPS6, SPC24, POLE, POLR2I, H3C15, MED30, DNAJC17, MCM5, RPLP2, POLR3K, RFC3, EIF3I, CPSF1, GPN2, ATP6V1F, HSPA9, URB1, PWP2, TIMM10, RRM1, NELFB, PSMA7, ADSL,
ZPR1, RNPC3, MCM2, CIAO2B, ANKLE2, TAF1C, SEC13, ATP6V0B, ATP6V1G1, RABGGTA, DDX54, RPL11, PSMD3, SSRP1, ATP6V1B2, BIRC5, CLNS1A, RPL38, RFC2, PRC1, ECD, CTPS1, RPA1, GTF2B, PSMD6,
ALG2, EIF5, RPS13, RABGGTB, GTPBP4, RPLP0, RSL24D1, PCBP1, MARS2, ELP6, CENPW, SNRPE, SSU72, PSMB4, RPL5, GGPS1, MVK, RPA3, MED8, TINF2, MICOS10, NAA50, DDX49, POLR2E, UTP20,
GTF2A2, KIF23, RPL27, DUT, NOL9, ORC6, XRN2, PRELID1, TRIAP1, EIF2B2, RPL9, RPL19, CDK9, METTL16, SRP54, DHX33, CIAO3, CPSF4, U2AF2, YARS2, RPAIN, LONP1, SPOUT1, CDC7, CHEK1,
MED11, COPA, BUB1B, SAP30BP, PSMC5, RRP12, CDIPT, XRCC6, TXN, COPS3, IARS1, CYCS, SUPT6H, SFPQ, PDCD11, PSMB2, CDC16, BRF2, RPS9, EIF3A, LSM8, PRIM1, MIS18BP1, RBM39, HNRNPH1,
TOMM22, FEN1, SF3A2, PDCD2, COPS5, WDR55, CAPZB, POLR3B, PCBP2, PPP4C, SNRNP35, WDR18, RPL8, POLR2A, BUD31, RPL7, TUBGCP2, COPZ1, ELOB, POLR2C, NDC80, NOP56, CLTC, ZNHIT2, GSPT1,
ERH, BRIX1, SNRNP25, RNMT, CWC22, NMT1, HARS1, ELP5, DAD1, ACTL6A, TRAPPC1, SNW1, SOD2, URM1, TTC27, EIF3B, SCFD1, EIF3CL, ARMC7, RUVBL2, NCBP1, EIF1AD, ALDOA, CFAP298, WDR12,
NOP10, U2AF1, SNRPA1, RSL1D1, MAD2L2, ATP2A2, WDR74, NUP93, RPL32, NOC3L, MTREX, RTCB, WBP11, NMD3, MYB, SEPHS2, RAD9A, FCF1, MIS18A, TRRAP, CPSF2, CHD4, SRP14, INTS3, HYOU1,
SAE1, ALG11, DHX15, DYNC1H1, FNTB, EIF2B3, TOP3A, HAUS1, SUPV3L1, POLR2J, WDR43, RPL24, MARS1, SRBD1, SMC3, MRPL21, TANGO6, USP5, MED1, INTS1, SF3B1, TCP1, SBNO1, SEC61A1, TMA16,
MMS19, RRS1, DCTN5, NUP205, WDR75, CCT2, CENPN, INTS9, ELP3, PRPF38A, ARCN1, TRAPPC11, MDN1, DYNC1I2, NUP85, SRSF7, NAE1, WARS1, CHMP4B, ZNF830, TRAPPC3, PPP1R8, GNB1L, RBM25, SRSF3,
GINS4, DDX10, PKM, ESF1, NOL10, ABCE1, TNPO3, EMC3, NFS1, TONSL, MNAT1, ELP1, RPS24, PRPF31, AP2M1, CRNKL1, GEMIN6, DHX8, CSTF1, DDX41, NOL6, MED17, PSMD13, TUBG1, SNAPC3,
PPP1R2, MCM4, WDR7, METTL14, MTOR, PSMD11, LSM6, PRELID3B, IMP4, UBL5, TARS2, PRPF38B, TBCB, TRAPPC4, SNRPD2, GARS1, WNK1, PRMT1, MCL1, MOCS3, TRAIP, PGS1, ANAPC4, UBE2I, PES1,
QARS1, IMP3, EIF4A1, CLP1, POLR2G, FOXD4, SUPT5H, CENATAC, NXF1, GMPS, RFC5, NUP133, BUD23, HDAC3, MED6, PSMG4, RACGAP1, PAK1IP1, PSMG3, COPS8, THOC7, DHDDS, CSNK2B, PHB1, HSPA5,
SDE2, COPS6, WDR1, CRCP, CTU2, POLR3F, EXOSC4, DDX47, IPO11, ZMAT5, FDPS, SLU7, BYSL, PMF1, SRSF11, ANAPC2, TTK, PRPF6, UBA3, SMARCB1, RARS2, NOC4L, HAUS6, CTDP1, MRTO4,
YJU2, RBM28, CCT5, AURKA, RPTOR, NIFK, GTF2E1, RPP14, PSMC3, RPS16, MCM7, IPO13, KIN, SGF29, EIF3H, IPO9, NSMCE3, EXOSC8, VARS1, RPL31, EXOSC10, HAUS5, CDT1, RBBP5, IARS2,
SON, UBA5, EXOSC6, RPS3, MRPL33, SDHB, ROMO1, POLR1F, CEP43, UROD, TOMM20, HARS2, ERCC2, CNOT3, ATR, TBCD, PLRG1, PPP2R3C, PPP6C, CCNA2, ISY1, GINS3, NUTF2, PTPMT1, NLE1,
WDR5, PDAP1, TUBGCP4, CNIH4, NVL, LSM7, NPLOC4, TERF2, EIF4A3, CUL1, POLR1E, NOP2, TARDBP, RPL14, RPP30, UPF2, FDXR, RPS8, HNRNPC, TRPM7, PABPC1, SEH1L, POLE3, KAT8, LETM1,
CSE1L, CHMP5, EMC7, PYROXD1, TSEN54, IK, NSA2, SNRPD3, RPS19, PRMT5, WDHD1, GTF2H4, NOP16, NOB1, SNAPC2, SLC39A7, INTS5, KDELR1, RPP40, UTP3, RBM14, POLR2H, DPH3, RPS15A, NCAPD3,
TICRR, SNRPC, CHCHD4, TAF2, CCT8, RPAP1, SNRNP27, HJURP, RPN1, UBE2M, INTS7, SACM1L, CDC6, HEATR1, EARS2, CDC73, RANGAP1, EPRS1, CHAF1A, POLD1, USP36, DARS1, U2SURP, SPCS2, PSMG2,
UFM1, TAF7, PAM16, PFDN6, TAF8, RPA2, RBM8A, EIF2B1, CKAP5, SEPSECS, RPF2, DDX19A, MED7, AFG3L2, OIP5, POLR2K, RPS25, SMG6, SHQ1, EIF3D, SPC25, RIOK1, LSM5, RTF2, HMGCS1,
PSMD12, SNRNP70, NAT10, SYF2, AHCY, MED4, MCM6, TBCC, RPS17, TPI1, GFM1, DCTN6, CHMP2A, MCM3AP, EFTUD2, RPL3, URI1, PCF11, DHODH, TAF6, SUPT16H, CDK6, GPS1, ACTR8, POLR1H,
SNF8, ELP2, EIF5A, NRBP1, PPP1R15B, INCENP, CINP, RPS14, NDOR1, XPO5, NSF, IPPK, SNU13, PELO, AHCTF1, TRAPPC8, GAPDH, BRD4, TTI1, CFL1, RFT1, EP400, NCAPH, RBBP8, NACA,
YKT6, ACTR6, VMA12, FBL, UBAP1, ACTB, TOMM40, SRP72, COQ4, PSMC6, POLR1B, BMS1, STX5, HINFP, CMTR1, COX7C, MAT2A, PMPCB, NCAPD2, ALG14, NCAPG2, COX17, NOTCH2NLA, DDX42, UFD1,
ATIC, LSM3, CCDC174, ZBTB35, MRPL43, SMN2, NUS1, SPCS3, COPS4, LARS1, RAD17, MRPS23, RPS27A, CENPK, UBR4, SF3B2, RBBP4, TOPBP1, EIF3M, SDHD, FARS2, CIAPIN1, RPL37A, AP2S1, UBA2,
EEFSEC, GTF2E2, PHB2, PPP1R7, HSPE1, SETDB1, GRPEL1, TUBGCP5, POLA2, SLC7A6OS, RMP64, MVD, PAXBP1, TWNK, AQR, HSD17B12, TBCA, DNM1L, GNL2, VMA22, YEATS2, GPN3, MED24, EEF1A1, TRA2B,
MIOS, COPE, TEN1, CPSF3, GMPPB, SKIC8, NRDE2, MFAP1, RPL7A, RBMXL1, CHERP, ARIH1, STN1, XRCC5, VIRMA, RPS28, METTL3, NUBP1, JAZF1, ATP6V1E1, TAF5, RPS23, DHPS, NSMCE1, ILF3,
TPX2, HSPD1, MARCHF5, UQCRC2, DR1, PAICS, DMAP1, NOP14, MRPS11, DDX24, RPE, EIF6, KRI1, RPS18, SNRPG, WDR3, TPR, MRPS21, BRF1, PPIL4, UMPS, THOC5, LTV1, ATP6V1D, SRSF1,
UTP23, COPS2, TBL3, MYH9, SRRM1, MYBL2, INTS4, RPL17, UFL1, PCID2, CYC1, UQCRH, ACTR2, PRPF4, MAD2L1, FMC1-LUC7L2, KRTAP4-2, ZBTB11, AQP7, MRGBP, MTPAP, UPF1, EXOSC7, ST20-MTHFS, PPIL1,
UTP11, NCAPH2, MED10, RPL27A, RPL35, VMP1, MRPL15, CRLS1, PREB, ZNF492, DNAJC11, EIF3G, THOC1, PPAN, PFN1, TIMM9, PRPF3, MLST8, DDX23, SMG5, HECTD1, RBM19, MRPS6, USP37, IPO7,
VPS28, CUL3, PSMG1, RPL18A, RHOA, RBM17, FECH, NRF1, NUP214, NRAS, ATP6V1C1, SART1, UFSP2, SMG7, THG1L, PPAT, COASY, CAD, VARS2, EMC1, CCDC86, QRSL1, RBBP6, KCMF1, H2BC11,
PPARGC1B, RAD51, EIF4G1, ZCRB1, HNRNPM, ATP1B3, BCS1L, MRPS14, PSMD2, TXNL4B, DDOST, GTF2H1, TPRKB, USP8, PPIL2, NAA35, SEC63, CCNH, BANP, MFN2, DOHH, DBF4, TMED7, RTRAF, KANSL3,
DDX1, COX5B, NFYC, SIN3A, CEBPZ, NDC1, PGD, SMC6, HSCB, ACTR10, TRIT1, MRPL16, ADAT2, RPL26, ILF2, ATP6V1H, PTPN23, ZNF407, RAD51D, SKP2, CSTF3, EXOSC2, NAA25, NAPA, TFIP11,
TOP1, EXOSC3, PPP1R10, HNRNPU, MEPCE, PWP1, MRPL18, CMPK1, RPS15, XRCC3, MRPL45, EXOSC5, H2BC14, SUGP1, DSN1, XRN1, EIF4E, CCAR1, MED23, UTP18, TELO2, METTL1, MCM3, EBNA1BP2, SF3A3,
TIMM44, SGO1, MED9, CTNNBL1, CHORDC1, DDX11, GNG5, POLR2F, RICTOR, RFC4, SRP68, MRPL10, NUP98, SLC7A5, MED18, LSG1, TTC4, PI4KA, PNPT1, PLK4, SDHAF2, DDI2, ADSS2, EIF4G2, RPL13,
PTCD3, RMI1, INTS8, GTF3C5, GTF3C1, DDX6, GET4, HGS, CWF19L2, MRPL12, MRPL14, NDUFS5, HIRA, SRSF10, FAF2, TSEN2, MRPL39, UQCRB, TICAM2, TIPIN, RBM48, HNRNPL, RPL23A, CDC37, ESS2,
NUP107, VPS13D, ZNF559, GEMIN4, KRABD5, GTF3C6, H2AC20, ELAC2, SNIP1, KRR1, SPRTN, MPHOSPH10, KTI12, PKMYT1, FBXO5, MRPL55, MRPS22, CCNK, NHP2, RPAP2, CENPH, SMNDC1, NUP88, MRPL28, SDHC,
AFG2A, GTF3C4, SYMPK, MRPS16, MRPS24, BANF1, HAUS3, KAT5, HSPA8, GART, CDCA5, PSMB7, ZNG1B, NUCLEOLIN, ZNHIT6, VHL, MAGOH, DCPS, CEP192, LDB1, IFITM2, RPLP1, SMG1, MRPS35, CHTF8,
AARS2, UROS, ENO1, POLR3C, ANKRD20A2P, PPIE, KATNB1, ZC3H8, ARF4, RRP15, TSG101, MRPL4, GNL3, ALG1, MRE11, TAF10, POLD2, NOM1, GET1, PPP1R11, TMEM258, MED22, MRPS27, UQCRC1, BOP1,
NOL7, SMARCAL1, FIP1L1, MIS12, PABPN1, CBFB, H2BC13, RFK, AGAP6, DHFR, SRFBP1, EFL1, DYNLL1, ATP5F1B, SARS2, RCL1, EFR3A, AK6, CPSF6, DHX36, ZC3H18, PDCD6, RPS12, GET3, MRPL49,
ANAPC10, RPL36AL, GBF1, SURF6, SAP18, NR2C2AP, WDR70, SF3B6, GALP, MRPS25, PRORP, COX6C, LSM4, SPDL1, KCTD5, UBE2L3, CENPA, LARS2, YJU2B, GTF2H3, MRPL57, CTC1, SMARCE1, RPS3A, NDUFAB1,
POTEG, WDR73, VPS45, POLE4, RPS27, DDX51, DIMT1, SART3, SCYL1, ODR4, DICER1, NUP160, MSTO1, ORC4, NAMPT, IMPDH2, WDR33, FAM86B1, DAP3, NUDT4, PMVK, FARSA, ORC3, COG3, PSTK,
MCMBP, EEF1G, PARS2, ZNF207, STX18, ANAPC1, POP1, PET117, MYBBP1A, PPA2, ANAPC5, PSMD8, POLR3E, CDC40, ULK3, RCOR1, POLRMT, NAF1, EIF2B4, TRAPPC5, DDX18, EP300, RPS21, DCTN3, SRP19,
SENP6, TAF1D, PHAX, DNAJA3, TFB2M, TADA3, DDX59, KNL1, RRP1, SLC20A1, MRPS5, SUPT4H1, CLSPN, TRMT5, TTI2, SPDYE1, NELFA, SNRNP40, CPOX, ACTR5, PDS5A, PGAM1, DCLRE1B, DDX27, VAC14,
SLC7A1, SETD1A, TSPYL5, H2BC4, WDR4, EIF4B, WDR24, THOC3, NBAS, PIK3C3, YEATS4, VPS51, AKIRIN2, POLR3D, YBX1, MRPS12, COA5, NUDC, COG2, RPN2, RPL6, MRPL41, FPGS, POT1, LRPPRC,
SRF, CCT6A, ATP5ME, PPP1CB, HMGN2, XRCC2, ATP5F1E, COG4, UTP25, ALG12, TAF1A, NUBP2, NUP155, POLG2, SMC5, RARS1, ABCF1, RRN3, SDHA, AATF, PLA2G10, ORC1, NSL1, OTOP1, REV3L,
ZWINT, UQCRFS1, CUL2, PSMC1, MED19, ACIN1, BCLAF1, C9orf78, RBAK-RBAKDN, VPS33A, FXN, ZNF574, MED26, HYPK, RUMY2, PRPF40A, NOL12, GLRX5, UBE2T, PRDM10, PNN, NGLY1, GGTLC2, SNAP23, COA7,
IFITM3, DHX16, BRPF1, MAPKAP1, MRPS26, GFER, PSMB1, RIOK2, SFSWAP, OR5K2, TBC1D3B, MRPL13, MRPL53, NPAT, MRPL35, MTG2, TIMM13, SYS1, KDSR, ZNF468, SKP1, KRTAP10-9, DPM1, E4F1, FTSJ3,
MRPS9, CACTIN, GJA3, VPS18, RPS2, TP53RK, RPL36, CEP55, DCTN2, NOP9, GOSR2, KIF14, CNOT9, GTF2A1, ANLN, CTR9, URB2, FAM25G, TAF1B, RNPS1, TEX10, GRWD1, SEM1, UXS1, SRPRA,
CDK11A, NELFCD, MRPL27, ISG20L2, TTC1, HLA-C, VCPIP1, ATP5F1A, LSM10, PDCL, DIS3, MYO1H, H2BC6, GTF3A, PYM1, WBP1L, OR7A17, FANCM, LSM11, MED21, SRP9, ALG9, PIK3R5, PSMC4, ZNF253,
RTEL1, DOLK, CENPT, EIF2B5, EPN3, TRMT10C, STRAP, TGS1, CPNE7, COPG1, NOC2L, NOL8, SEC61G, BORA, WTAP, USP39, MED20, MBTPS1, PFAS, MRPS7, SNAPC4, UBE2N, MRPL36, RAD51C, VEZT,
SMARCA5, MRPL38, ALG1L1P, THAP11, ZNF676, ACLY, GTF2H2C, HSPA14, DNLZ, SPI1, POLG, PAF1, PSMC2, MEAF6, NPEPPS, EXOSC9, MRPL20, MED13L, UQCR10, RAD1, MST1, OGDH, CCT7, PSME1, PPP4R2,
ELOC, H2AC13, COX19, OR4F4, HUS1, TTF2, VPS41, EXOC3, HAUS4, MRPL17, PNISR, MED27, NAA20, TPK1, MRPL34, KDM8, ZEB2, BTF3, UBA52, RTTN, KIF18B, TUT1, LCE1C, CYP2A13, INS,
DLST, UTP6, DPY19L2, RPL7L1, GEMIN7, ZNF335, RPS19BP1, SP1, ICMT, SLC3A2, RPS7, DROSHA, DDX21, RPL34, SLC9B1, COX15, OR1E2, UBR5, HAMP, MRPS10, TPT1, UBE2D3, TMED2, OSTC, CEBPA,
ERCC4, H2BC15, NOL11, MRPS18B, ORC5, TSLIG3B, CCND3, FNTA, PNO1, CEP131, DRAP1, SCAP, NOPCHAP1, DDX20, STEAP3, NPIPA1, RPF1, RTF1, MRPL44, YAE1, TMX2, GLRX3, PSD4, SASS6, TUBA1C,
EEF1B2, PPP2CA, MRPS2, ATP5MF, ATF4, GFPT1, COX5A, TOE1, SLC35B1, ROCK2, GOLGA6A, SPTSSA, EXO1, EGLN2, DDX52, RPS5, ZFP36L2, INTS2, BDP1, ERAL1, CFAP20, MRPL2, SRRM2, CHCHD1, HSPE1-MOB4,
SRCAP, SLC25A26, UFC1, ERCC3, PPA1, DPM3, ANKRD17, TBCE, CYP4F11, ARPC4, SEC61B, MRPS34, SSBP1, CCDC59, MED28, YY1, NUP54, ATP1A1, NBPF3, MRPL23, MRPL37, ATRIP, MRPL22, GTF2F2, RPAP3,
EXOC7, EXOC5, ATP5F1D, DNAAF10, RPL15, YME1L1, EMC4, CTU1, MICOS13, SRRT, STIL, PICALM, ELL, ZNF816-ZNF321P, FASTKD5, H2AC4, COX10, ARPC3, TLN1, GTF3C2, FBXO7, ELOVL1, NDUFS3, PDE4DIP, SLC25A3,
TSFM, CDK2, PDPK1, PRKRA, UBE2G2, ISCA2, WDR46, FH, MTERF4, RPIA, TUBGCP3, SSB, ELOF1, CDC42, EIF3F, TFAP4, WAPL, 729574, EEF2KMT, DSCC1, ELP4, NOP53, OR1D2, VPS37A, MRPS18A,
HERC1, RPSA, MANF, AAMP, BUB1, TIMM23, CFDP1, CADM4, PRRC2A, CNN2, FANCI, DNAJC8, TAF13, RGPD6, SYVN1, SEC62, VPS35, PPP2R1A, CRAMP1, CAB39, HMGCR, KRT10, NELFE, MRPL51, FLI1,
OPA1, MED16, HEMK2, LCN10, ALYREF, COXFA4, CHTF18, ETFB, ZCCHC9, OR7D4, TNNT2, SNUPN, PGM3, UPF3A, LRRC37A3, MRPL47, PFDN1, RBSN, WDR25, FGF10, RPL30, VPS72, CEP85, HMGB1, GABPB1,
ACACA, LIN52, DHX9, COA6, DCTN1, SUGT1, STRN, SAMM50, BTBD9, METTL17, PIK3R4, KAT7, PI4KB, FANCF, LIN54, RCE1, MTRNR2L1, GATB, H2AZ1, PPIA, KRTAP19-3, H2AC12, THAP1, RPL28, YTHDC1,
MRPL40, ZW10, EIF3J, KRTAP5-7, GPX4, HCRTR1, METAP2, BARD1, CWC25, ZNF236, BOLA2, FAM133B, SLC35G6, TFAM, NUP62, LYL1, COX16, SPATA31A6, TXNRD1, OR1J1, TRMT6, H2AC18, TKT, ATP5PO, BCL2L1,
AASDHPPT, POU5F1B, SRPRB, NDUFB4, ATP5F1C, ADAT3, HMBS, GTF3C3, SLC25A19, EIF5B, UNC50, PRKAR1A, MED15, RHOQ, PNKP, UQCRQ, ATP6V0D1, SINHCAF, PTPA, GSDMA, PPRC1, POLR1G, CENPB, NBPF11, RCC1L,
OR2T3, EDC4, COG1, AGAP5, ADAR, TCOF1, BUD13, CFD, MTHFD1, USPL1, ZFC3H1, NUMA1, LMO2, PSMF1, FAAP24, ADRM1, DPH6, C19orf25, PTBP1, CSNK1A1, BNIP1, DCTN4, H3C13, GFI1, RPP38,
MRPS28, PCM1, RPL41, LENG8, NFYB, NOS1AP, NPM1, TERF1, ITGB7, OLFML3, SNRNP48, SPTLC1, TIMCC, ZNF763, ICE1, MIMS1, NUCB1, CHCHD3, RPL17-C18orf32, TSEN34, RNF20, TRMT61A, HAUS8, NFRKB, EIF1,
RAC3, NAA15, CD2BP2, MSL1, ZNG1C, USP10, PPCS, SAP130, STAT5A, TMEM184A, RNF14, NKAPD1, C20orf96, SMARCD1, AURKAIP1, GOLGA8K, GNB2, KLC2, DNAJB11, SNRPA, MRPL3, ARID3A, FAM32A, GPATCH1, TEFM,
MCM10, TAF5L, RNF40, GOLGA6L6, PPCDC, TSLIG1, SLC7A8, WASHC2C, SEC16A, PRP4K, MRPS18C, LINC03124, CXXC1, MRPL32, CCDC106, TUBB8, REV1, CDS2, OR4F21, PSMD9, LTB4R2, ALAS1, TADA1, ZNF692, PRKRIP1,
BCAS2, STMN1, VPS29, CENPX, GOLGA6L1, TGFBRAP1, BCL2, MRPS31, DENR, CEP97, DDX46, SUMO2, PTCD1, CCDC144NL, NPIPA5, CCP110, CYS1, PPY, TIPRL, INO80, COQ5, CTAGE9, TUBGCP6, ZNF284, MRPS30,
SAMD4B, MTG1, ATP5PB, EXOC4, MCRS1, CDC26, CAP1, UNC45A, NUP153, CENPS, ZNHIT3, NDUFA9, LPA, NUDCD3, STRIP1, KANSL2, PPIH, RAD50, ZDHHC17, H2AX, WBP1, C19orf53, TRIP12, WDR59, NDUFAF3,
EWSR1, USP7, PARN, TFDP1, CHMP1A, OR4N2, TTF1, TPP2, MRPL24, NMNAT1, H2BC21, ZNF174, FANCA, FNBP4, FIG4, LIG3, RRP7A, CNOT2, CS, POTEC, NSUN4, FBXW11, CHGA, KPNA6, INO80B,
ARPC2, NSMCE2, GAK, IRF2BP2, PPP1CA, DARS2, ATXN10, ZMYND8, TBP, CCND2, KMT2A, CRIPTO, NAPG, RSRC2, CCNB1, NOLC1, H2AC14, PLEKHN1, MRPL9, IFNA13, ARGFX, NDUFS1, ABT1, FCGR1BP, DDX28,
RANBP2, PTTG1, RREB1, RAF1, TAF6L, DGCR8, ATP5PF, RAB18, CWC27, ATP5MG, TRUB2, RNF4, NBPF15, SPTLC2, ZNG1E, TP53BP1, POGZ, HOXA13, CEACAM6, NPIPB6, BAP1, MRPL46, ASNSD1, E2F6, PRPF18,
SREK1, SLC39A10, MRPL48, ECT2L, SSBP3, ARF6, MTA2, KRTAP10-1, CAMLG, SRSF6, ZNF382, SLX9, KRTAP5-9, BRMS1, SDAD1, COX4I1, SULT1E1, COX11, PREX1, FANCL, KLHL11, NBEAL1, ERVW-1, GADD45GIP1, CDIN1,
MRPL50, ATMIN, CLASRP, MZF1, MLLT1, EXOC6, BRIP1, H3-3A, ZSCAN20, MTRNR2L8, DSCR4, CTBP2, NGDN, TAF3, TUBA1B, MKNK1, AAAS, MED29, SPRR2G, TMEM167A, MED31, SYT1, MYCBP, RRP9, PRAMEF17,
TEDC1, TUSC3, SPAST, FRG1, SLC1A5, ASH2L, ZNF24, ORC2, HOXD13, CTAGE1, EXOSC1, MZT1, SLC4A7, CBLL1, SLX1A, GATC, RFFL, ANKRD11, RFC1, SUPT20H, PMM2, VPS8, EMC2, CEP68, LRRC37B,
CIT, TERF2IP, RHEB, NDUFB3, STIMATE-MUSTN1, ATAD5, ARMC5, VPS16, NSRP1, RARRES2, ZNF506, PSMB5, MAU2, ZNF217, SYT5, ITPK1, ELAVL1, MOG, SLC16A5, OR2T29, MRM2, TMED8, ABHD13, NDUFB8, MRPS17,
ARL8B, TIMM29, ARGLU1, RAP2A, ALAD, ARHGEF5, KDM2A, LCE1B, NDUFA6, KRTAP21-1, HNRNPR, PRAMEF6, RBM33, VDAC2, ANKRD49, ZFP90, ZNF85, OR2T5, NFE2L1, RNF25, OGFOD1, PTPN6, SDC1, SMR3B, PFDN5,
GTF2I, CXCL1, ZNF33B, TUBA3D, ZC3H3, FKBP3, RER1, DHFR2, MACIR, DDX5, SLC52A2, TREML2, GLE1, GCLC, SLC9D1, CR1L, ACTR1A, THAP12, IBA57, RBM42, UBQLN1, TRIM49C, GPAT2, GNPNAT1, DLG1,
MALSU1, GRB2, LIN9, C16orf86, NDUFB6, HMGA1, SYNCRIP, NUMBL, MRPL19, GOLGA8R, ANAPC13, EDAR, OR4N4, OR8D1, NUP35, NDUFA10, ESCO2, WHAMM, CHD8, INTS14, TUBA1A

Screen: Cell-essential genes in P31/FUJ
To identify gene hits at an FDR < 0.05, ORCS estimated FDRs for the CERES Avana dataset using customized gold-standard positive and negative sets of genes. The custom positive set included genes essential in at least 90% of cell lines in both the CERES Avana dataset (PMID:29083409) and the 10 lines included in Bertomeu et al. (PMID:29038160). The custom negative set included genes essential in zero cell lines from one of the two datasets and in <=10% of the other dataset.
Cells: P31/FUJ (Lymphoma or Leukaemia Cell Line)
Setup: Timecourse, 21 Days
Phenotype: cell proliferation
